Organism: Homo sapiens
Source: Enrichr library LINCS L1000 Chem Pert
Set type: genes differentially expressed after treatment with a drug or compound
Resource: https://clue.io/

Up-regulated or higher (30):
SH3TC1 TM4SF1 ASS1 MTHFD2 GULP1 MGP NOTCH1 STC2 TFF1 AGR2 IFITM2 GLOD4 CRABP1 PHGDH PYCR1 EFHD1 SLC1A1 COBL BASP1 ENPP1 CHPT1 P4HTM TSC22D3 NUPR1 HOXC6
ASNS CA12 ITGBL1 PXMP2 AQP1

Down-regulated or lower (45):
- LGR5 (leucine rich repeat containing G protein-coupled receptor 5)
- CAPN1 (calpain 1)
- CADM1 (cell adhesion molecule 1)
- EIF5A (eukaryotic translation initiation factor 5A)
- S100A8 (S100 calcium binding protein A8)
- PDZD2 (PDZ domain containing 2)
- S100A9 (S100 calcium binding protein A9)
- ICAM1 (intercellular adhesion molecule 1)
- SDC1 (syndecan 1)
- CASP1 (caspase 1)
- HLA-DQB1 (major histocompatibility complex, class II, DQ beta 1)
- CHN1 (chimerin 1)
- HPGD (15-hydroxyprostaglandin dehydrogenase)
- CAV1 (caveolin 1)
- CAV2 (caveolin 2)
- CCL2 (C-C motif chemokine ligand 2)
- CCL20 (C-C motif chemokine ligand 20)
- CD24 (CD24 molecule)
- PSMB9 (proteasome 20S subunit beta 9)
- HOXB7 (homeobox B7)
- CXCL8 (C-X-C motif chemokine ligand 8)
- DKK3 (dickkopf Wnt signaling pathway inhibitor 3)
- CXCL1 (C-X-C motif chemokine ligand 1)
- PDGFRA (platelet derived growth factor receptor alpha)
- PRAME (PRAME nuclear receptor transcriptional regulator)
- ADD3 (adducin 3)
- HMGCR (3-hydroxy-3-methylglutaryl-CoA reductase)
- PMM2 (phosphomannomutase 2)
- GBP1 (guanylate binding protein 1)
- FGFR2 (fibroblast growth factor receptor 2)
- CXCL6 (C-X-C motif chemokine ligand 6)
- DIPK1A (divergent protein kinase domain 1A)
- GZMA (granzyme A)
- CEP15 (centrosomal protein 15)
- GPM6B (glycoprotein M6B)
- EGFR (epidermal growth factor receptor)
- WNT5A (Wnt family member 5A)
- S100A7 (S100 calcium binding protein A7)
- PTK2 (protein tyrosine kinase 2)
- DPT (dermatopontin)
- JCHAIN (joining chain of multimeric IgA and IgM)
- BST2 (bone marrow stromal cell antigen 2)
- SPARC (secreted protein acidic and cysteine rich)
- SNAI2 (snail family transcriptional repressor 2)
- GPATCH8 (G-patch domain containing 8)

Gene set: LJP007 HCC515 24H-TPCA-1-1.11
